Berberine (chloride hydrate)_hTERT-HPNE
Homo sapiens, Harmonizome dataset Tahoe Therapeutics Tahoe 100M Perturbation Atlas

Berberine (chloride hydrate) perturbation in hTERT-HPNE cell line (Tahoe Therapeutics)

Set type: drug perturbation
Association: gene-drug perturbation associations by differential expression of gene following drug perturbation
Measurement: gene expression by RNA-seq

Increased expression (100):
AKAP12 HMGA2 CD44 MYH9 ATP13A3 MYO10 MMAB MAP4K4 ELL2 GLIS3 PALM2AKAP2 ANKRD28 MED13L PPFIBP1 SLC2A3 TNFAIP3 HIPK2 TRIO ETS1 SPAG9 SMAD3 COL5A2 DST EMP1 ITGB1
ABI3BP ANTXR2 REV3L NAMPT ASPH MMP12 KCNMA1 FRMD6 LTBP1 MICAL2 FMNL2 CA12 EPAS1 ANXA2 MAP4K5 FOXO3 NAV2 EIF3A SASH1 HSPA8 RPL13A NAA16 ZC3H11A COL4A2 ARHGAP21
GPHN RND3 ZEB2 FNDC3A PPP1R15A POLR2A ASH1L IGF2BP3 ABL2 EXT1 ANXA5 MTSS1 WAC SRRM2 DHX36 AKT3 VEGFA RPL3 RPL31 CAMTA1 USP3 DIP2C CAMK2D DUSP10 YBX1
SPTBN1 ROBO1 FAM13A AGAP1 AKAP9 POTEF PDS5A ADM PKM NR4A3 IGF2BP2 NEDD4L TIMP2 JUN RPL7A SEPTIN9 SET NOTCH2 NFE2L1 NFKBIZ PHIP RPL10A CD55 COL4A1 STAT3

Decreased expression (100):
FN1, SERPINE1, NALF1, TMSB10, HSPA5, INHBA, SPARC, PRKG1, PRSS23, COL1A2, TPT1, TGFBI, ADAMTS6, HSP90AA1, UACA, LIMS1, CDH13, CXCL8, ROBO2, COL1A1, CAV1, COL5A3, ADGRB3, MT2A, MMP1,
TPI1, CALM1, PFN1, OXR1, JARID2, NCKAP5, SLC8A1, ACTG1, GBE1, PDE8A, COL6A2, ITGA1, NUCKS1, TIMP1, ALCAM, NDRG1, CDK6, VIM, GREM1, ARFGAP3, RNF24, PDE4D, GAPDH, PAPPA, CLTC,
TEAD1, GARS1, HLA-B, S100A10, P4HA1, CD59, MMP14, TFPI2, TFPI, S100A6, LOXL2, SOCS5, DPYD, CCDC102B, SCFD1, TMEM158, TOP2A, PTGS2, RPL9, CHSY1, ARHGAP22, PGK1, LGALS1, PHLDA1, SEL1L,
GPATCH2L, RPL34, PMAIP1, PRRX1, ID3, CSDE1, SLC16A3, F3, SRGN, COL8A1, SGIP1, PDIA4, AP3B1, SH3BGRL3, NFAT5, DLG1, TMEM263, SLIT2, SPRY4, PLOD2, ZBTB7A, ANKRD12, FRMPD4, TUBA1B, S100A9
